Organism: Homo sapiens
Source: Enrichr library LINCS L1000 Chem Pert
Set type: genes differentially expressed after treatment with a drug or compound
Resource: https://clue.io/

Up-regulated or higher (148):
- ABCC6 (ATP binding cassette subfamily C member 6)
- ACKR3 (atypical chemokine receptor 3)
- ADD3 (adducin 3)
- ALOX5AP (arachidonate 5-lipoxygenase activating protein)
- ANK3 (ankyrin 3)
- ANKRD10 (ankyrin repeat domain 10)
- AOC1 (amine oxidase copper containing 1)
- ARMCX1 (armadillo repeat containing X-linked 1)
- BASP1 (brain abundant membrane attached signal protein 1)
- BDH2 (3-hydroxybutyrate dehydrogenase 2)
- BEX1 (brain expressed X-linked 1)
- BIRC3 (baculoviral IAP repeat containing 3)
- BMP2 (bone morphogenetic protein 2)
- BNIP3L (BCL2 interacting protein 3 like)
- BTG1 (BTG anti-proliferation factor 1)
- CAPG (capping actin protein, gelsolin like)
- CAT (catalase)
- CCNG2 (cyclin G2)
- CD24 (CD24 molecule)
- CDH17 (cadherin 17)
- CDKN2C (cyclin dependent kinase inhibitor 2C)
- CEBPA (CCAAT enhancer binding protein alpha)
- CHMP1B (charged multivesicular body protein 1B)
- CHMP2A (charged multivesicular body protein 2A)
- CITED2 (Cbp/p300 interacting transactivator with ED-rich tail 2)
- CRYAB (crystallin alpha B)
- CTDSP2 (CTD small phosphatase 2)
- CTSA (cathepsin A)
- CTSG (cathepsin G)
- CYBA (cytochrome b-245 alpha chain)
- DDAH2 (DDAH family member 2, ADMA-independent)
- DDIT4 (DNA damage inducible transcript 4)
- DDX17 (DEAD-box helicase 17)
- DDX3Y (DEAD-box helicase 3 Y-linked)
- DDX60 (DExD/H-box helicase 60)
- DECR1 (2,4-dienoyl-CoA reductase 1)
- DEFB1 (defensin beta 1)
- DNAJB2 (DnaJ heat shock protein family (Hsp40) member B2)
- EFNA1 (ephrin A1)
- EFNB2 (ephrin B2)
- EIF1AY (eukaryotic translation initiation factor 1A Y-linked)
- ELANE (elastase, neutrophil expressed)
- ERBB2 (erb-b2 receptor tyrosine kinase 2)
- ERBB3 (erb-b2 receptor tyrosine kinase 3)
- FBN2 (fibrillin 2)
- FCGBP (Fc gamma binding protein)
- FCGRT (Fc gamma receptor and transporter)
- FGFR2 (fibroblast growth factor receptor 2)
- FOXO4 (forkhead box O4)
- GCC2 (GRIP and coiled-coil domain containing 2)
- GLRX (glutaredoxin)
- GOLPH3L (golgi phosphoprotein 3 like)
- GRN (granulin precursor)
- GSDMB (gasdermin B)
- GSN (gelsolin)
- H2AC6 (H2A clustered histone 6)
- H2BC5 (H2B clustered histone 5)
- HBP1 (HMG-box transcription factor 1)
- HERC6 (HECT and RLD domain containing E3 ubiquitin protein ligase family member 6)
- HLA-B (major histocompatibility complex, class I, B)
- HLA-E (major histocompatibility complex, class I, E)
- HLA-G (major histocompatibility complex, class I, G)
- HMGCS2 (3-hydroxy-3-methylglutaryl-CoA synthase 2)
- HMOX1 (heme oxygenase 1)
- IDS (iduronate 2-sulfatase)
- IFI44L (interferon induced protein 44 like)
- IFI6 (interferon alpha inducible protein 6)
- IFIH1 (interferon induced with helicase C domain 1)
- IFIT1 (interferon induced protein with tetratricopeptide repeats 1)
- IL6R (interleukin 6 receptor)
- IL6ST (interleukin 6 cytokine family signal transducer)
- IRF9 (interferon regulatory factor 9)
- ISG15 (ISG15 ubiquitin like modifier)
- JUN (Jun proto-oncogene, AP-1 transcription factor subunit)
- KLF5 (KLF transcription factor 5)
- KLHL24 (kelch like family member 24)
- LCN2 (lipocalin 2)
- LXN (latexin)
- LY75 (lymphocyte antigen 75)
- MAGED2 (MAGE family member D2)
- MAOA (monoamine oxidase A)
- MARCKS (myristoylated alanine rich protein kinase C substrate)
- MATN2 (matrilin 2)
- MINDY1 (MINDY lysine 48 deubiquitinase 1)
- MVP (major vault protein)
- MXI1 (MAX interactor 1, dimerization protein)
- N4BP2L2 (NEDD4 binding protein 2 like 2)
- NBPF10 (NBPF member 10)
- NDRG1 (N-myc downstream regulated 1)
- NEFH (neurofilament heavy chain)
- NOVA1 (NOVA alternative splicing regulator 1)
- NR3C2 (nuclear receptor subfamily 3 group C member 2)
- NRIP1 (nuclear receptor interacting protein 1)
- NUPR1 (nuclear protein 1, transcriptional regulator)
- OLFM4 (olfactomedin 4)
- OSBPL1A (oxysterol binding protein like 1A)
- PAN2 (poly(A) specific ribonuclease subunit PAN2)
- PBLD (phenazine biosynthesis like protein domain containing)
- PCBP2 (poly(rC) binding protein 2)
- PDCD4 (programmed cell death 4)
- PDZK1IP1 (PDZK1 interacting protein 1)
- PHYH (phytanoyl-CoA 2-hydroxylase)
- PIK3IP1 (phosphoinositide-3-kinase interacting protein 1)
- PIK3R3 (phosphoinositide-3-kinase regulatory subunit 3)
- PJA2 (praja ring finger ubiquitin ligase 2)
- PLAC8 (placenta associated 8)
- PLPP3 (phospholipid phosphatase 3)
- PPFIBP2 (PPFIB scaffold protein 2)
- PROM1 (prominin 1)
- PRTN3 (proteinase 3)
- PRUNE2 (prune homolog 2 with BCH domain)
- PSMB8 (proteasome 20S subunit beta 8)
- PTPRF (protein tyrosine phosphatase receptor type F)
- QPRT (quinolinate phosphoribosyltransferase)
- RARRES1 (retinoic acid receptor responder 1)
- RELB (RELB proto-oncogene, NF-kB subunit)
- RNASE4 (ribonuclease A family member 4)
- RNASET2 (ribonuclease T2)
- RNF103 (ring finger protein 103)
- RNF128 (ring finger protein 128)
- RPS4Y1 (ribosomal protein S4 Y-linked 1)
- SESN1 (sestrin 1)
- SH3BGRL (SH3 domain binding glutamate rich protein like)
- SIDT2 (SID1 transmembrane family member 2)
- SLC44A4 (solute carrier family 44 member 4)
- SLC4A4 (solute carrier family 4 member 4)
- SLC67A1 (solute carrier family 67 member 1)
- SLPI (secretory leukocyte peptidase inhibitor)
- SOX4 (SRY-box transcription factor 4)
- SQSTM1 (sequestosome 1)
- SUCLG2 (succinate-CoA ligase GDP-forming subunit beta)
- SULT1A1 (sulfotransferase family 1A member 1)
- TMC5 (transmembrane channel like 5)
- TMEM59 (transmembrane protein 59)
- TNFSF10 (TNF superfamily member 10)
- TOX3 (TOX high mobility group box family member 3)
- TSC22D3 (TSC22 domain family member 3)
- TSPAN31 (tetraspanin 31)
- TSPO (translocator protein)
- TTC39A (tetratricopeptide repeat domain 39A)
- TUBA1A (tubulin alpha 1a)
- TXNIP (thioredoxin interacting protein)
- UCP2 (uncoupling protein 2)
- VAT1 (vesicle amine transport 1)
- VNN1 (vanin 1)
- WDTC1 (WD and tetratricopeptide repeats 1)
- YPEL5 (yippee like 5)
- ZBTB10 (zinc finger and BTB domain containing 10)

Down-regulated or lower (86):
ABCE1, AEBP1, APOB, AREG, ASNS, ASPN, BOP1, BTG3, C1QBP, CAV1, CCDC86, CCNA2, CCNE2, CDC6, CENPE, CENPU, COL5A2, CPE, CTPS1, DDX10, DDX21, DKC1, DKK1, DLC1, DTL,
DUSP6, EGR1, EIF1AX, ELK3, ELOVL6, EMP1, EREG, EXO1, FKBP11, FOSL1, GAL, GCH1, GEM, GINS1, GINS2, GINS3, GNLY, GREM1, GRWD1, GZMA, GZMB, GZMK, HLA-DQB1, HPRT1, HSPA8,
IER3, IFRD2, LOXL1, MAK16, MCM10, MCM4, MRPS2, MRTO4, MYBL1, MYC, NME1, NOLC1, NOP16, NOP56, NPTX2, NQO1, ODC1, PHLDA1, POLE2, POLR1G, PPAT, PRF1, PUM3, RFC3, RRP15,
RRS1, SERPINE2, SFRP1, SLC5A6, SNRPD1, SRM, TMEM158, TRIP13, USP13, VCAN, XIST

Set: LJP009 HT29 24H-dabrafenib-10
